CPC005 MCF7 6H-ethoprop-10.0
Homo sapiens, Enrichr library LINCS L1000 Chem Pert

Set type: genes differentially expressed after treatment with a drug or compound
Resource: https://clue.io/

Up-regulated or higher (12):
BRD3OS COIL EID1 FASTKD1 KDM4A KIF3B KRT5 NPRL3 PHC1 SOS2 TMEM109 ZNF148

Down-regulated or lower (11):
- ZNF79 (zinc finger protein 79)
- EHD1 (EH domain containing 1)
- SPEN (spen family transcriptional repressor)
- ZYX (zyxin)
- BLOC1S1 (biogenesis of lysosomal organelles complex 1 subunit 1)
- ZSCAN16 (zinc finger and SCAN domain containing 16)
- ZZEF1 (zinc finger ZZ-type and EF-hand domain containing 1)
- HESX1 (HESX homeobox 1)
- ZNHIT2 (zinc finger HIT-type containing 2)
- CACNB1 (calcium voltage-gated channel auxiliary subunit beta 1)
- ZSCAN12 (zinc finger and SCAN domain containing 12)
